# GENES_CORRELATED_WITH_RHOA_DEPENDENCY

Organism: Homo sapiens
Source: MSigDB 2026.2.Hs, computational perturbation signatures

Genes correlated with the sensitivity to CRISPR knockdown of gene RHOA. The procedure to generate this gene set is as follows: we began by generating a CRISPR sensitivity vector using the negative relative cell viability readouts from the DepMap CRISPR screen (release 25Q3, Broad Institute) for gene RHOA. We aligned this dependency data with DepMap global mRNA expression data (CCLE mRNA, release 25Q3), retaining only the 1,106 cell lines present in both datasets. The overlapping samples were randomly partitioned into a Training Set (66%) and a Test Set (34%). Using an information-theoretic association metric, we quantified the association between the CRISPR dependency target and the mRNA expression of every gene in the training set. This process ranked genes based on how closely their expression aligned with the specific gene RHOA CRISPR dependency. Subsequently, we performed a gene set optimization procedure. Using varying numbers of the top-ranked genes we constructed candidate gene signatures. We then computed the association of their ssGSEA-derived enrichment scores against the CRISPR target, and identified the gene set size that maximized the association score in the training data. This procedure defined the final genetic perturbation-based gene set for gene RHOA. Finally, we validated the gene set against the target in the test set to ensure it exceeded a minimum association threshold (0.20).

Members (280):
PLEKHO2, GIT2, HLA-DMA, RHOG, TLR1, CCNDBP1, DOCK2, MAN2B1, EEF2, PLCL2, FCHSD2, MAP2K2, CCDC200, PTPN7, CD38, IRAG2, SPN, INKA1, CSF2RB, LIMD2, DPEP2, STX11, SRGN, EMP3, APBB1IP,
RPSA, ITGB2, MSL3, TOP2B, HLA-E, ELL, ITGA4, RPL41, RPL17, APOBEC3D, EIF3G, TGFB1, NICN1, ABI3, PPM1K, HLA-DPA1, GPR65, ARHGAP9, TESPA1, USP4, TRIM22, BCL2, NAA80, ORAI2, TENT2,
ANKRD28, HPS1, FMNL3, MEI1, RGS1, ANKLE1, ALOX5AP, UBA7, GYPC, SEPTIN6, CD48, CIITA, HCST, EVI2B, RAB8B, PIK3C3, RPS23, CD27, EML3, GPSM3, CYSLTR1, TMEM106A, TWF2, GNAI2, MBD2,
LSP1, EDEM1, RASSF1, RPS10, PLEKHA2, PSMB9, FCGR2B, RPL23, RHOA, SWAP70, WAS, HLA-DRA, TRIM38, RFXANK, NRROS, ATP23, GPR18, WIPF1, RIC1, ARHGAP15, ANKRD44, CD74, TAOK3, MSN, LPXN,
ST3GAL3, CCDC12, ACTR8, MTMR14, CD180, MOB3A, MPZ, ABCD2, P2RY8, SELPLG, IL12RB1, FAM216A, GRB2, MAD1L1, LST1, MYO9B, ICAM2, RPL29, SIPA1, LCP2, AFF3, HLA-DPB1, SH2B3, PDE1B, NACA,
PLEK, C3AR1, PTPRC, CD70, TLR7, DENND4A, RCSD1, RPS15, TRANK1, OMG, LAPTM5, RAC2, LAT2, LTA, HCLS1, PPP1R18, HVCN1, ARHGEF6, IKBKB, SH3BGRL, ETS1, SAMSN1, TIFA, PXK, EPS15L1,
PHACTR1, RILPL2, C16orf86, PIK3CG, PTPN22, ITPR1, CNPY3, CYTH4, CERKL, CD84, DOCK11, MBNL1, GNG7, PTEN, FLI1, STIMATE, APOBEC3G, TLN1, MICB, KCNAB2, CD79B, STK10, ITPR2, EEF1A1, RIPOR2,
LYL1, CNTRL, SASH3, SSH2, MAP4K2, CLEC2D, NCKAP1L, GNG2, TLE4, BAP1, ZNF101, PRG2, UBE2J1, ACAP1, ITGAL, IFI16, POLH, UBA52, CCDC69, ZNF671, EVI2A, GMIP, GBE1, GMFG, RPL37,
STAT5A, EIF2D, RPL27, FMNL1, RPS28, CYBC1, HLA-DOA, SIGLEC10, NRM, KXD1, RPLP2, CLEC17A, PIP4K2A, CYLD, TBC1D5, NUDT3, PSMB8, HEMK1, CD53, RFTN1, ABHD14B, PIK3CD, NINJ2, CCND3, PLCG2,
SLC43A3, STAT5B, CHI3L2, MEF2C, GAB3, PKN1, FBXO43, JCHAIN, INPP5D, ICAM3, TRPV2, PRR29, RASAL3, NXF3, EIF3L, ARHGDIB, PARP11, TSC22D4, ATP5MC2, FKBP8, RFX5, TBC1D1, CHST2, CARD8, NAP1L1,
BTN2A2, STAP1, IL21R, CD37, KAT2B, TNFRSF17, DOK2, ST3GAL2, RPL15, ELP6, EPG5, ACSL4, IFFO1, TBC1D10C, LIX1L, SEPTIN1, SP140, RASSF2, CENPM, MILR1, IL16, JAK3, APOBEC3C, EIF3F, QARS1,
ZEB2, LCP1, STK4, SPI1, NGLY1
